# CRCGN016_MCF10A.WT.HP_24H:D22

Organism: Homo sapiens
Source: Harmonizome dataset Carcinogenome Chemical Perturbation Carcinogenicity Signatures
Set type: small molecule perturbation
Association: gene-small molecule perturbation associations by differential expression of gene following small molecule perturbation
Measurement: gene expression by L1000 assay

picloram, technical grade 102.29 um perturbation at 24 h in MCF10A.WT.HP (Carcinogenome)

Increased expression (16):
- HBA1 (hemoglobin subunit alpha 1)
- PLP2 (proteolipid protein 2)
- HACD3 (3-hydroxyacyl-CoA dehydratase 3)
- DFFA (DNA fragmentation factor subunit alpha)
- HBB (hemoglobin subunit beta)
- PDIA5 (protein disulfide isomerase family A member 5)
- ACAA1 (acetyl-CoA acyltransferase 1)
- KDM5D (lysine demethylase 5D)
- DUSP11 (dual specificity phosphatase 11)
- POLE2 (DNA polymerase epsilon 2, accessory subunit)
- EIF1AY (eukaryotic translation initiation factor 1A Y-linked)
- BAD (BCL2 associated agonist of cell death)
- GET1 (guided entry of tail-anchored proteins factor 1)
- CGRRF1 (cell growth regulator with ring finger domain 1)
- DDX3Y (DEAD-box helicase 3 Y-linked)
- PSME1 (proteasome activator subunit 1)

Decreased expression (17):
GDF15, KIF20A, HMG20B, CD44, LYPLA1, PIK3C2B, SMC1A, MFSD12, ATP6V1H, ZRSR2, MRPL15, LYPLA1-TCEA1, PNPLA4, PUDP, TOMM34, MAPKAPK3, LOC124905557
